# LY-294002-1641

Organism: Homo sapiens
Source: Harmonizome dataset CMAP Signatures of Differentially Expressed Genes for Small Molecules
Set type: small molecule perturbation
Association: gene-small molecule associations by differential expression of gene following small molecule perturbation
Measurement: gene expression by microarray

Increased expression (99):
VEGFA, NOP16, SRPRA, RAD52, ZNF665, IDS, C14orf93, DNMT3A, SMARCA2, NLRX1, ARID3B, TBCD, RCAN1, FAS, KLHL24, CACNB1, ATF6B, CCDC25, ERCC1, ATRX, IL11, GLUD2, CD47, HADHA, DRC9,
CTIF, APBB3, FCMR, RANBP1, RAP2B, FKBP1B, ARL2BP, GPR107, TP53I11, TRPC1, PAPOLG, TRIM2, PROZ, PTPRA, QSER1, CLIP4, ARHGDIA, AP4S1, CASP8, RAD51B, PI4K2A, CXCR4, AHNAK2, SRI, SPART,
PGAP1, HLCS, TUBA3C, ZBTB39, INPP4A, STRA6, HFE, ID4, IDI2-AS1, ZKSCAN5, DOCK6, CAMK1, EIF2AK1, RNF2, RUNX1, ZNF609, POFUT1, PLXNA1, VCX2, ENTPD1, SHANK2, HLA-DMA, SRCAP, PIM2, MSL3,
MR1, HOXC10, ZNF10, ZNF532, GPRASP1, ADPRM, VAMP4, ADAM22, GPR143, ERO1A, NDRG3, PPP2R3A, LONP2, TNNT3, RARA, SCAPER, FAM182B, NR3C1, LRP12, GPR21, VAC14, ZNF500, NCAPH2, ARTN

Decreased expression (100):
ABCC4 ABHD14A ABLIM3 ACVR2B ADGRE5 ARHGAP5 ARHGEF5 ARMC6 ASPSCR1 B4GALT2 BCL2L2 BCL9 BCORL1 CAPN15 CASP3 CCNO CEP85 CHPF CHST7 CLK1 CLK2 CNN2 CRADD CTDP1 CTNNBIP1
CYP20A1 DNAJB2 DNAJC13 EAF2 EFNA3 EIF2B3 ENTPD7 EVPL FCHO1 FCHSD2 FKBP14 FLJ22184 FOXRED2 GALK1 GALT GLB1L2 GLI3 GTPBP2 H2AC14 HDAC4 HPS5 IREB2 KCNN4 KLHL12 KLHL26
LCP1 LINS1 LMNB1 LRRC20 MAP1S MAP3K20 MAST3 MATCAP2 METTL25B MFSD12 MITF MTRF1 NDRG4 PAQR4 PBLD PHACTR4 PLA2G10 PTPRU RBM41 RPRD2 S100A4 SF3A3 SIRAL2 SLC20A2 SLC26A6
SLC39A7 SLC68A1 SMARCD3 SNORA21 SPSB1 THRAP3 TMEM268 TMEM39B TPCN1 TTC23 TUBA3D TUBG2 UBXN6 UGGT2 UNC119 URB2 USP18 VASH1 VEGFC WDR91 WWC2 ZNF219 ZNF573 ZNF669 ZXDC
